AB-63-UJ99_0.01uM
Homo sapiens, Harmonizome dataset NIBR DRUG-seq U2OS MoA Box Gene Expression Profiles

Dose=0.01uM, Jak1 tyrosine kinase inhibitor;Jak3 tyrosine kinase inhibitor (Novartis)

Set type: drug perturbation
Association: gene-drug perturbation associations by differential expression of gene following drug perturbation
Measurement: gene expression by RNA-seq

Increased expression (1):
- KLRC3 (killer cell lectin like receptor C3)

Decreased expression (1):
SLC38A10
